# ABHD16B

Organism: Homo sapiens
Source: CM4AI KOLF21J CRISPRi Gene Perturbation Atlas, Harmonizome

Up-regulated genes (200):
ACP7, ADAD2, ADAM29, AHSA1, AHSP, AIF1L, AKAP5, ALKBH5, ALPG, AMH, AMPH, ANGPTL8, ANKDD1A, ARHGAP20, ARL11, ARMC10, ASB9, ASCL2, BNC1, BRI3BP, C10orf105, C11orf16, C2orf66, C9orf152, CATIP,
CBLIF, CBY1, CCNO, CD22, CDCA4, CELA3B, CFB, CFHR4, CHCHD6, CHI3L2, CHRNA2, CLEC16A, CLEC4C, CLEC4D, COL17A1, COMMD6, CPLX3, CROCC2, CSF3R, CTSF, CWH43, CXCL2, CYP3A4, DDN, DLL4,
DLX5, DNAI7, ECE2, ECM1, EFCAB3, ENKUR, EPHB3, EPS8, ETV3L, EVPLL, EXTL1, FAM228A, FAM240A, FGF17, FGF23, FIMP1, FNDC9, FPR1, FTL, FYB1, GATA6, GFER, GIP, GK3, GNA15,
GPATCH8, GPR4, GSTZ1, H2AC13, HAO2, HDIP1, HGD, HLA-DRB5, HMX3, HSD17B13, HSPBP1, HTATSF1, IDI2, IGFN1, IL17REL, IL36B, INHBC, IRF8, ISLR2, ITIH2, IYD, JAML, KCNF1, KCNJ4, KLK10,
LOC114841035, LPO, LRRC43, MAB21L1, MAGEA10, MAN1C1, MBOAT1, MMP10, MOBP, MRPL42, MT1A, MTMR9, MYBPC1, MYH6, MYOT, NKX2-2, NNMT, OAS3, OGFOD3, OSGIN1, OTUD6A, P2RX2, PABPC1L2B, PADI3, PCDHGA2,
PCDHGA3, PDE7B, PFAS, PIGX, PKP1, PLCE1, PNLIPRP3, PPIL4, PPP1R14D, PPP1R27, PPP1R42, PRDM9, PRMT5, PRR35, RASL10A, RBM20, REN, RERGL, RGPD3, RIIAD1, RIMKLA, RPL10, RPL3L, RPS25, RS1,
S100A5, SEC14L3, SERPINB5, SERPIND1, SGPP2, SH2D6, SH3GLB1, SHCBP1L, SIM2, SLC15A5, SLC17A1, SLC23A2, SLC25A45, SLC5A1, SLC5A8, SLC6A1, SLC9A3, SMPX, SMTNL2, SNAI1, SNU13, SOCS4, SOX30, SOX8, SPINT4,
SRD5A2, SRSF3, TBC1D28, TBX19, TBX3, TCEA3, TEKT5, TESK1, TH, THUMPD1, TLDC2, TMEM132D, TMEM40, TMEM82, TMEM91, TMPRSS12, TMPRSS13, TRMT112, TRPM8, TTLL8, TUBAL3, TWIST1, UBQLNL, ZNF479, ZNF541
